Set: AA-22-UI44_10uM (part 2 of 2)
Species: Homo sapiens
Database: Harmonizome dataset NIBR DRUG-seq U2OS MoA Box Gene Expression Profiles
Description: Dose=10uM, (E)-N-Hydroxy-3-(4-{[2-(1H-indol-3-yl)-ethylamino]-methyl}-phenyl)-acrylamide, HDAC inhibitor targeting HDAC9, HDAC6, HDAC5, HDAC7, HDAC8, HDAC11, HDAC10 (Novartis, 9880847)
Link: https://pubchem.ncbi.nlm.nih.gov/compound/9880847
Set type: drug perturbation
Association: gene-drug perturbation associations by differential expression of gene following drug perturbation
Measurement: gene expression by RNA-seq

Decreased expression, continued:
SNRPG, IRF2BP2, TBC1D5, ANXA3, SLC39A1, ACTR3, PPIA, TGFB2, SMAGP, MMP2, GPX8, MYL2, JADE1, TXNDC5, URI1, WWC3, KNSTRN, RBM10, PSMG2, COMMD4, UFC1, DTX3, MAPK12, OIP5, DNAJC25-GNG10,
XBP1, TMPO, TP53I3, C5orf46, CTPS1, SDR39U1, REXO2, NDST1, METTL9, MRPL9, MRPS21, TNRC18, STRA6, NUP62, CTDNEP1, FADS2, RBMX, BCL2L1, TSEN15, MRPS16, SFPQ, LTBP3, PRRC2B, ILF3, IFRD2,
GPATCH4, C22orf39, MISP, AK5, PABPC1, UBAP2L, UBE2L3, GTF3A, PGM1, TMEM254, TCEAL4, TCF12, PGRMC2, ERH, PLPP4, COX8A, MAPK1IP1L, TMEM45A, EBPL, MKI67, ENSA, UQCR10, FOXS1, ZCCHC3, ATP5MC1,
SMYD2, SPATS2, RCC1L, CAPZA1, JDP2, PLEKHO1, NONO, ORMDL1, GTF2IRD1, MORF4L1, SYDE1, ZNF32, ANAPC15, TNS3, MKKS, SNRPC, EPDR1, CALB2, PDPN, NDUFS3, CXCL14, XPO1, CENPN, TMEM123, COL8A1,
TCF25, TLE5, TRIM58, PPP1R13L, GSTK1, FXYD6-FXYD2, MOV10, BABAM2, THY1, SH3RF3, HDGFL3, CENPV, PPM1M, SERTAD4, PPIL1, ZYX, RNASEH1, CKS1B, RHBDD3, TUSC1, AURKA, MAGED4B, COL16A1, PHLDB2, PRC1,
TNNT1, VDAC1, NPRL3, BOD1, MGAT4B, TGFBI, NME1-NME2, PON2, UQCC2, MPDU1, CHCHD1, HNRNPF, HSPE1, RFLNB, ABHD14A-ACY1, MDFI, TMEM94, AHNAK2, CHURC1-FNTB, RBFOX2, FNTA, PTRHD1, VAMP8, POGK, TMEM98,
PFN2, CRTC3, MINDY4, CAPNS1, CUL4A, PSORS1C1, TRIM56, EI24, MAP1B, PCNX4, NUDT15, DDX60L, PDHB, DNAJB12, PRR5L, C11orf58, CIAO2A, NCKAP1, EIF2AK4, ATP5PB, MRPS18B, C12orf75, MED28, RUNX2, MMP14,
MELK, TRIOBP, ATP5MF, TBC1D9B, DCBLD2, ANO2, MRFAP1, NASP, SMYD5, HMGA2, DCTN2, RUNX1, LTBR, PRKRA, USP21, RHOA, ANP32E, RNASE12, PRAME, RAB43, SPTBN1, ADNP, SETD7, SRSF7, RPS27L,
MAGEA3, PPP4C, TMED4, GPC1, MAB21L4, UBE2Z, NIPSNAP3A, DERA, PIGW, GSDMD, MANBAL, TM9SF4, ERBB2, FUNDC2, MATR3, CAMK1, CMSS1, HCFC1, NUAK1, LSM4, MTHFD1, EPB41L3, ITM2C, BMP4, HNRNPA3,
OGFRL1, TP53, PBK, MFAP5, CBX5, IGFBP5, INPP4B, CLIP4, S100A4, VGLL4, MICAL2, GSTM4, MYBL2, CHST14, KRT10, MAGEA4, TOMM22, AVEN, KEAP1, SNRPA1, ZMIZ1, BMP5, DNAJC8, RHOBTB1, SEPTIN11,
TLNRD1, NFYC, RAD23A, GABARAP, PLP2, HSPBP1, NCF2, ECH1, PRNP, OXCT1, RBM14-RBM4, PMEPA1, ST20-MTHFS, WDR18, SFXN5, AKT3, PDCD2, NSD1, ARF5, TMED10, QSER1, ITGA3, HNRNPAB, SET, ACTN1,
MAP4K4, PCOLCE, CBX3, ANP32A, KRT8, LASP1, P4HTM, HAX1, CFH, ELOVL6, PCBP2, NIPSNAP2, YWHAZ, SUV39H1, BORCS7, CLNS1A, MTHFD2, AP1S1, DDX17, DHRSX, DYNLRB1, CCT7, BEX2, EPS8L2, PARP12,
BMP1, ATG5, PLXNB1, FLOT1, PEMT, GPR176, VRK2, MTG1, QPRT, MAGEC1, DYNLL1, YPEL5, DEK, LMNB2, F2R, POLE3, ACBD6, ADORA2B, ALPK2, MXRA8, TM4SF1, GLI3, LRRN1, GSTZ1, TPM2,
MDFIC, NACA, TRIO, SMURF2, KIF4A, MMP24, PTPN18, ADAR, NEDD8, RAB27A, LCTL, RPN2, CISD2, HSBP1, UGP2, HNRNPH3, MOB1A, RAB1B, BIN1, NOTCH3, RBMS1, DCBLD1, HOXA11, RPP25L, SMAD3,
SVIP, DGKA, FLII, EIF2S2, XPOT, ASXL1, LSM5, SERF1A, ALDH9A1, CDCA3, ST6GALNAC5, EIF4B, P4HA2, CUTA, UBE2R2, EMB, PLEKHJ1, KRT34, DMAC2, MN1, NDUFC1, MARCKSL1, CENPF, TMEM200C, SLC39A10,
CCT4, CHST3, SYNJ2BP-COX16, SRSF9, ARMCX2, EEF1A1, DNAJC5, PPIH, FKBP3, ERBIN, SCMH1, CEP250, YAP1, NDUFA9, SAMD4A, MTLN, KRT18, RIPOR1, MCM5, CCDC102A, TEAD2, CUL1, SAV1, GLI2, SLC6A9,
FCGRT, HSPD1, PLK2, MOB3B, PDCD5, UQCC1, TRIM8, JADE2, CCT6A, NELFCD, MTHFD2L, HPS4, USF2, EIF5, ZDHHC2, PAGE2, PPP4R1, IPO5, DHRS11, SDC2, ALPL, TJP1, ADSL, SRP72, HMGB1,
SPAG5, GABPB1, DUSP22, ABCC3, CDH2, PTPN14, MUC12, NR2F2, HNRNPA1, HNRNPDL, ANTXR1, TTC31, PARVB, SSU72, DPEP3, DNAJC15, EIF2B5, TPX2, WWC1, ERAL1, COPZ1, CTBP2, IPO11, RRP36, CDKN2C,
SYNGR3, LIMK2, STAT6, IGF1R, PRELID1, CENPA, PTK2, SOX12, MUC1, SALL2, TLCD3A, PTGES3, CHCHD5, SEPTIN9, RNF115, TGM1, AHNAK, TOMM5, TZMP1, LRR1, CS, SLC35D2, NFIB, TNPO1, SRP14,
TMPRSS4, SOAT2, CUEDC2, MRPL3, PARP2, TXNRD3, SLC25A13, PALM, ARMC6, LAPTM4B, PKN1, WLS, MCM6, ZNF827, CUX1, NADK, DBN1, SRSF1, GPC4, TMEM109, INPPL1, MRAS, ACTR2, NTAN1, C6orf15,
NOP10, EIF4G3, MED24, TSR2, ZNF428, KLHDC3, MRPL48, RASL10B, DUSP16, SHCBP1, NR1H2, CTBP1, BAIAP2L1, LOX, ATP5MC2, ELOC, DHX9, PLIN2, SLC44A1, ABHD4, PSMC5, NOL4L, VPS72, PER3, TAGLN2,
RAD23B, GAR1, SACK1H, MYH9, PLS3, IL7R, FTL, CCNG1, YWHAH, KHDRBS1, PLAC9, BUB1B, NOB1, FAT1, ADD1, SRSF3, EPB41L2, FAM171A1, TRA2A, DMTN, MBLAC1, PCBP1, LRFN4, TMEM126A, PIANP,
SVBP, HSPB8, RIN3, L3MBTL2, NCK2, SHMT2, PTPMT1, NDUFAB1, SFT2D1, CIZ1, FAM20B, SH3GLB1, PTBP1, RAB8A, VPS28, RAB31, CFLAR, CYBRD1, SNRPB, TLN1, DNAJA1, GAREM2, ARSI, PSMA4, U2SURP,
NCOA5, SFXN1, ELP6, MRPL20, EZHIP, DHRS4L2, MYL6, CHD1L, HOXC11, GLS2, TGM2, SEPTIN8, TMEM268, IGFBP7, ARHGEF39, LSMEM2, MSRB3, FXN, ZNF404, PTGFRN, APOBEC3B, PHF10, USP13, CREB1, SLC35F2,
TRAM1, TENM2, NDUFA7, PCNP, HTATIP2, PARD6G, KXD1, TAF9B, CNPY3, TMBIM1, P3H3, PPP2R1A, RBMXL1, POMZP3, UGDH, FOXP1, TBC1D1, YBX1, UXT, PAGE2B, NDUFS2, SUPT16H, SEM1, ZNF219, ITPRIPL2,
HNRNPA0, MRPL33, SSR2, CREBBP, MANEAL, ARHGEF2, USP34, PSMG4, VEGFB, TOE1, NUSAP1, HOXB3, SETMAR, SNX7, HOXC6, MGME1, AP2M1, PSMD8, ZNF644, RTKN, CHORDC1, ANKRD52, SIVA1, STEAP3, OST4,
FEN1, ECI1, ARPIN-AP3S2, ADAM19, SP100, ZMYM3, PPIF, FAM111A, CDK14, TSPAN31, CTNNAL1, C4orf46, ACOT9, IPO4, GTPBP6, PEA15, SHOC1, NSD3, CCNY, FBXO22, ITGBL1, PSMD7, DIS3L, ADAM9, SETD2,
C15orf40, RHEB, MCUR1, S100A3, HDAC2, SLTM, TLCD1, CCNB1, SCD, BANF1, ABCF2, SPACA6, ADAMTS12, OSBPL10, MRPL19, RUSC1, RSPO4, DTD1, ANLN, PDGFC, C5orf24, CALD1, GAS6, ZC3H7B, MAP3K7CL,
GCFC2, KIF15, NME1, LDHB, TACR1, BCCIP, LEPROT, HINT3, POLE4, POTEF, MYO18B, DUSP3, SSH3, ENOSF1, MYCBP2, CCL3L1, NCSTN, WARS2, PIGT, SLC2A4RG, PAIP1, CYTL1, NPC2, RCC2, HACD3,
PKN2, ESD, RBMS3, CDC123, SLC7A11, INTS10, RBBP7, FGF1, HOXB7, PRRC2A, ZC3H11A, WWC2, HEBP2, CEBPG, NTM, ITM2B, WNT5A, EHD2, GP6, SGCB, SRD5A1, DNMT1, SEMA4C, VPS35L, PBDC1,
SMARCA4, NME6, PCCB, SYTL3, PROSER2, CMC4, ATP5F1E, MESD, PNMA6A, GPRASP2, PTS, OCIAD2, PIGC, MAF1, EEF1A2, AFG3L2, TSKU, PCIF1, CMTM7, SORD, PPP3CA, MCM7, MLLT11, TIMM23, TMEM223,
HRCT1, ECPAS, C19orf33, CCNI, INHBA, KIF13A, PFKM, TM7SF3, LIMD1, LSM6, CSDC2, LANCL2, TOR1A, COA4, SPAG7, ADGRA3, GPX7, HUWE1, ATXN10, PKN3, LIF, IL13RA1, HNRNPU, TNIP1, CEP78,
NANOS3, CERCAM, TIMM9, C12orf57, TSPAN4, VPS4A, DERL1, PRRX2, PDGFA, MCCC2, CAMK2D, UBE2E2, BMPR2, FIBCD1, SRPX, APOBEC3C, ADGRG1, RCC1, GXYLT2, ARL8A, PPP1R11, PDGFRB, CDKN1B, WDFY3, LRP10,
FOXF2, SDK1, CCNA2, DHX15, GUF1, NREP, ARPC3, SLC25A24, HNRNPR, PXDC1, NUDCD2, MSRB2, SGCE, CDK5RAP2, ISCU, TLR4, RCOR3, BEST1, CDV3, ANAPC7, UNC119B, PSPH, CTF1, C1QTNF2, ORAI2,
MRC2, TMEM97, TIMM13, FAM120A, INTS14, EHMT1, NDUFS5, RHOQ, SYNCRIP, PTPN21, WDR13, UBQLN1, KIF20A, FXYD5, CNBP, TBC1D4, FKBP1A, MRPL14, DLGAP5, C6orf136, CLMB, FRMD5, UBE2V1, TMED1, DCHS2,
TOP2B, TIMM8B, MBNL1, ARHGEF25, ZFP64, ALG12, OGFOD3, S100PBP, TP53I11, FBN2, TBL1X, KRT7, GNG12, JPT2, PSAT1, ZNF609, MTMR2, OLFML3, TRIR, KMT5B, EMG1, PCBD2, PLEK2, MLST8, STAC,
PIAS3, USP46, THOC7, TENM3, PRDM11, BNC2, GLO1, KDELR1, PAPOLA, TOR2A, TAF9, SNAPC5, CAPZB, DENND5A, SLC44A2, TRRAP, RPLP0, PKP4, EIF3E, KATNAL1, ZWINT, TAFA5, PLK1, ARPC1A, INTS9,
MYL12B, LRRC37B, CLCC1, SERPING1, STRN4, CDCA4, FAM114A1, PRXL2C, IDS, POLR3D, TAX1BP3, HNRNPM, TMEM214, SORBS3, AP2B1, ARAF, KIRREL1, PGAP3, CXXC5, EID1, HMG20A, LIMCH1, TRIM47, FN1, GPBP1,
DYNLT1, KIF5B, FIZ1, UHRF1, POLR2D, CLCF1, NDUFAF2, AIFM2, MAPKAP1, NEK7, EXOC4, FLRT2, MGLL, MRPL15, RIN2, PKIG, TRIM5, RNPEP, ARFGAP2, PLPP3, MDN1, DIDO1, CISD3, SHISA9, RNF213,
JPH3, ZNF467, YJU2, RNF217, PRAF2, DELE1, VPS45, SLC43A3, ANKRD2, AJUBA, CASP6, DENR, SMIM7, BCLAF1, DNAJC4, LAMTOR1, SNRNP40, AEBP1, NHP2, MED16, MRPS27, CNRIP1, LRRC42, PSMD10, NEIL2,
WDR1, DTD2, TMEM248, ABCC4, FTH1, HBP1, WTAP, UNKL, PRKDC, ANKRD11, BCAR1, LIMS1, PRICKLE2, ARHGEF35, S100A6, PEAK1, SLC1A3, ZNF688, EMC1, UBAC1, NMU, ATL3, PCBP4, GNL3L, PLAU,
PRIMPOL, NIN, BEND7, TMEM230, HPS1, ADORA1, SIAH1, ARID1B, WFDC3, MRPL58, CSTF3, CYB5A, PPIC, USP47, ANKRD40, APBB1, FADD, TXN2, FANCD2, CDK2, CAND1, IL27RA, MRPL49, TAPBP, FNDC4,
PRPF40A, DAZAP1, ELFN2, TMEM192, KAZN, KCMF1, MDM2, CEBPD, DNAJC19, SH3BGRL, RSRC1, ANKRD44, DIPK1B, PRDX3, NDUFB1, PTPRA, FCMR, SPCS2, FTSJ1, ARF3, IFNAR1, NACC2, ATPAF1, DAB2, PYURF,
SGSM2, PFDN2, GID8, MIB1, TBKBP1, SARS2, ADCY7, LIMS2, SUPT20H, PHF5A, ZMYND8, FAM120C, TRIM22, AOX1, HSD17B8, PTBP3, TMEM39A, CSK, NAE1, FPGS, RBL1, IFNGR2, SFXN2, PRPF19, BCL2L2,
SSH1, XPC, CPPED1, FLOT2, ZNF618, PAPSS2, AHI1, TCEAL8, TEAD1, PLGRKT, GART, CNOT7, GBE1, ISCA1, XRN2, ABHD14B, DROSHA, ACTL6A, DDX6, NUCB2, MAGEA8, CCT2, COL4A1, RBBP4, SF1,
FZD2, POLR2M, ZFYVE26, PLEKHG3, PARG, LRRC57, PHLDA1, IMPDH1, HCFC1R1, GRK3, ARHGEF17, NUDT2, HMGN2, NUDT8, SNX12, SPCS1, GPR87, RTRAF, NNT, EIF3J, MED6, VHL, PARP9, CANX, LAMTOR4,
CA12, ACVR1, CMPK1, ADAM12, PDE10A, SLC25A26, TRPC4AP, ADGRE5, FOXRED2, SUB1, FUNDC1, FURIN, TVP23C-CDRT4, SYTL1, SH3BP4, DGLUCY, HEBP1, RBPMS2, TNPO3, CDK16, QKI, NRSN2, TMEM39B, HUNK, IKBKE,
POMGNT1, GNA13, TRIP10, UCP2, LAMA1, MTSS2, RAB33B, IAH1, ZNF280D, ARPC5, CAPRIN1, BCAT2, TRO, PRPS2, MGST1, CCDC43, BLOC1S5, SRP9, SPTB, COX7A2, COPRS, DSN1, SCLT1, SMARCC1, NUTF2,
TRERF1, BLMH, DKC1, CENPH, URM1, GJA1, CRMP1, HAT1, DLG1, PALLD, DPY19L1, ZBED1, TGFBR2, SSC4D, PSMA7, MRPL17, MSL3, MAGEA1, HIPK3, HACD2, CDC42SE2, COL12A1, CYB561A3, CACNB3, PRTFDC1,
PPRC1, E2F7, EIF5AL1, CTNNA1, GPR39, HMX2, RAP2B, GLRX, TOR3A, RAPGEF1, METTL3, MAML1, GPR162, USP6NL, SDHAF2, ARL6IP5, PARP14, KCNMB4, KIF23, DUS2, RBM8A, DIO2, HYLS1, HP1BP3, WDR82,
ZNF639, DPP3, DIMT1, SLC39A11, UHMK1, FBLIM1, ASCC3, PPHLN1, FOXM1, MAGEA12, FAXC, RAMP2, ARPC2, COA6, NXT1, WEE1, UBASH3B, ZHX2, PTPRM, SUCLG2, SLC25A15, IMMT, SLC3A2, NECTIN4, PLEKHA2,
CNOT9, UTRN, ARHGAP24, IL31RA, HSPA8, VCP, EMP1, LMNB1, GLP2R, ALCAM, GSG1, CTDSP2, DENND5B, SPEG, SMDT1, RARG, NUDT19, PPCDC, NRG1, TMEM101, PDE4A, SENP3, COMMD1, ATP11B, LAMA5,
ITFG2, RAD21, WIZ, REV1, MAZ, TMEM106B, IFITM2, WAC, GOT2, AHSA1, SLC25A3, WBP11, ZBTB47, DPF2, PATL1, MYO1E, ACP2, ARPP19, CDC42BPA, POLA2, SRSF4, RIOX2, NT5C3B, NDUFS6, SLC35A4,
SRC, SDF4, GTF2IRD2B, OSGEP, SLMAP, PLCXD1, SLC30A6, SEPTIN7, SF3B3, CTSZ, KLHL42, WWP2, CKLF, CFAP58, SH2D5, DNAJC7, DAAM2, SYCP2, ZDHHC13, WNT5B, DDX3X, UCKL1, VAMP5, YES1, FGF13,
TLK2, NBAS, PODNL1, ZC3HAV1, ICMT, UNK, POLE2, KRT33B, TMEM80, SMARCC2, SPNS1, HR, SH3BP2, SYT17, UBE2J1, ZNF689, MYD88, SND1, SYNC, E2F8, FYCO1, ZNF704, MRPL16, DGUOK, EIF3D,
PHPT1, CGB3, GOLT1B, ZNRF2, MAGOHB, NCOA6, FBXO9, ATP5F1A, MAN2A1, ERCC6L2, AEN, WNK1, SENP6, HOXC9, SPINDOC, FIGN, CLIC1, PANK3, TRIM38, HOMER2, DNAJC11, TPD52L1, RPS23, CRIM1, DCPS,
RNASEH2B, BTN2A1, SH3GL1, ZFYVE19, MRPL30, ENO1, B4GALNT1, LZTS2, ARHGAP11A, MED10, CSTA, NT5DC2, YME1L1, SNAPC3, PRKD1, APBA2, TBL1XR1, PLAGL1, ZBTB24, NFIA, ARL5A, TOP2A, STARD8, BUB3, BCOR,
PARL, NTPCR, AGAP1, SSB, APH1A, SNW1, PHC1, GPNMB, PSMD1, IQCB1, SNRPA, GFER, STEAP2, KLHL13, ERO1A, CCL26, TBCB, EDARADD, SOS2, OSTC, LRP12, DNAJC21, DPYSL3, TMA16, DPH5,
DMPK, WTIP, BLOC1S6, TCAIM, CDH13, HSPB2, MAGEA6, MYO19, FNDC3B, FCF1, GJD3, ARF1, HSPH1, ZNF189, COL9A2, RAVER2, UBE2Q2, EXOSC7, NDRG2, MAP7D3, DDR1, RND3, ZBED3, LRMDA, TSPYL4,
TIMMDC1, RAP1GAP2, ANAPC13, MECP2, SPC24, PGCKA1, SPANXA1, GRID1, EIF4EBP1, ANO6, GLRX3, BTBD1, HMMR, ST3GAL4, LINC02762, PGM5, IGHMBP2, NR3C1, MEX3C, TSPAN6, EHMT2, TOR1AIP1, TSHZ3, PITX1, COMMD10,
MRGBP, BTN3A3, SLC25A5, MTPN, PHGDH, WDFY1, EIF2D, RNF2, CDKAL1, SEL1L3, TAF11, TMED5, C1RL, RAB3B, PPP2R5C, SNX3, TRIP12, TMEM258, EIF2S3, GPSM3, MAF, DCP1B, BAZ1B, DRC8, CENPL,
GMFB, UBQLN2, ANXA7, TTF2, PCK2, VMA22, ST13, MYCBP, SEC23A, NFE2L2, MAU2, TACC3, BBX, SLC25A37, PRPF40B, OXA1L, BCL11B, TMED9, GNB5, NOD1, PFKL, COL27A1, ZFAND3, ZPR1, NR2F6,
ANXA4, ADGRL2, ADAMTS6, RPN1, ZNF395, PDIA4, TIAL1, NPPB, VPS13B, CD63, CBX1, NLN, NINJ1, MYLK, PCGF2, ZNF627, BCL7C, CCDC117, PPARG, ATRX, SENP1, GGH, GMPR2, BMPR1A, PTPN12,
TMSB15B, PLPP2, PIN4, CUL5, ITSN1, DDX39B, GSTO1, ZDHHC12, RAD18, GSK3A, ZNF565, PRR7, SH3BP5, WDR33, DEDD, AASDHPPT, TMSB15C, EFEMP2, TMEM250, NACA2, POLR1B, C1orf122, RSF1, PSMB2, NFIX,
KCNIP3, GHITM, FBXW4, TMEM222, SATB2, ZMYND11, EGFLAM, DPYSL2, CCDC25, TCF7L1, VWA8, GNPNAT1, NR2C2, METTL1, ATP6V0E1, NOG, MAD2L1, GPR137C, PTGES2, NUBP2
